# LGK-974

Organism: Homo sapiens
Source: Enrichr library LINCS L1000 Chem Pert Consensus Sigs
Set type: genes differentially expressed after treatment with a drug or compound
Resource: https://maayanlab.cloud/sigcom-lincs/#/Download

Up-regulated or higher (246):
HSD17B8, FCGBP, F2RL1, C1S, MAFF, SMAGP, SASH3, A2M, MTERF3, CRYAB, SLIRP, PLSCR4, COPS4, AIF1, SELENOP, SEC23A, IL18, TSPAN6, COMMD8, CYCS, BBOX1, FGF1, ADORA2B, EVI2A, GABRP,
SIRT3, CD58, SCRG1, TCEAL9, AK4, RBM7, METTL5, WWTR1, SNRPG, NDUFB5, WEE1, FABP1, CLEC3B, SDHAF3, THBD, LAPTM4B, LPAR1, DUSP6, SATB2, PCK1, COX7A2, OLFM4, BAMBI, NXT2, DPYSL2,
PRDX4, CCDC90B, PRELP, ENC1, RIN2, DCN, SKP1, RDX, GSPT2, CHMP2B, CXCL14, CLEC2B, SLC26A3, CNN3, GSTO1, LYPLA1, PDP1, DNAJB9, UBE2D1, IFIT1, PADI2, UBE2C, EGR3, CDO1, PSMD10,
PTN, IFT52, REEP5, PLGRKT, SDHD, CASP1, TNFSF10, RGS4, NINJ2, ATF3, CRABP1, FAM171A1, EAF2, TIMM8B, MARCKS, ARMCX2, COMMD10, DLK1, OLFML3, GTPBP8, DNASE1L3, EFEMP1, FXYD6, NSL1, PDGFRA,
TMEM14A, AGT, TM4SF1, SCN3A, RCN2, LACTB2, CETN3, PLA2G2A, ICAM2, KIF5C, GJA1, TMSB15A, LST1, APOC2, NAB1, ACTA2, MLF1, CFI, SPSB1, TSPAN7, FGFR4, MAD2L1, ANPEP, EGR2, NXT1,
JCHAIN, TMEM126B, NDUFA6, RPA3, DCK, FRZB, CHEK2, GMFB, ARMCX3, ALOX5AP, MAFB, IFITM1, PNMA1, EAPP, ISLR, JPT1, KCTD12, PROM1, CGRRF1, SLA, PLAT, SAMSN1, SRGN, RBX1, CCN2,
LAP3, HNMT, JAG1, F2R, CAPZA2, AZIN1, IMPA1, LTBP2, CDK1, KLF10, PLS3, HPRT1, POLR2K, ZNF706, NUP37, PJA2, CP, ID4, RGS1, SLPI, CHI3L2, CD93, LRRC17, DPYD, HSD11B2,
BCL10, AREG, TIMP3, DEFB1, CKS1B, OLFML2A, GPX3, SEH1L, ID3, DEPP1, ZG16, PCLAF, CTBS, C3, ID1, THBS1, MRPS33, ARHGDIB, LMO2, GIMAP4, LY96, CYP1B1, ITM2A, SGCE, POLE2,
RAB40B, TUBB2A, MXRA8, MRPL13, IKBKE, CXCL12, MBP, TIMM9, GGH, SLC25A24, INAVA, PEX2, KRT10, SNAI2, LAPTM5, EMP1, GEM, ESD, PDCD10, PFDN4, LCP2, COX7B, SAR1B, PIGP, LPL,
SPINK2, MRPL15, SLC26A2, CAVIN3, C1QA, HTRA1, GINS2, MED28, NDUFB1, PTX3, TSNAX, CRIPT, PMP2, GIMAP6, NES, PUDP, MXRA7, ARMCX6, THBS2, LYRM4, SH3TC1

Down-regulated or lower (244):
CSF3R, CUX1, MAP3K5, TARDBP, IFRD2, SLC38A1, CCDC92, MAP2K2, HMG20B, SLC39A8, IRAK1, SLC39A6, CXCL2, PRKCZ, SUGP2, DES, ELAC2, HDLBP, TFF1, APLP2, AUTS2, PLA2G7, CDS1, STK10, RBM5,
COL4A5, LONP1, STUB1, ZHX2, QPCT, SLC24A3, SYNE1, STX4, FBN2, GALNT7, PIK3C2B, SNAP25, SPEN, SPOCK1, CST3, RUNX3, WDTC1, PAPOLA, PPP3CA, ZNF91, TMEM43, TARP, NKTR, NTS, PLEK,
SLC7A1, HOOK2, HYOU1, RABEP2, CXCL1, ERBB4, PAN2, ARF1, FCER1A, PBX3, RNPEP, SPG7, OGT, CPS1, TRIP12, FASN, CCDC86, KLK2, LAMP1, MBOAT7, KANK1, HBB, RHOB, PDZK1, MLPH,
TIMP1, INPP5A, NBPF10, DNAJA3, PPL, CCNL2, ATG4B, ARID1A, GOLGA8A, NFATC3, CACNA1D, ECPAS, GSDMB, ESR1, NUCLEOLIN, PLCB1, PIEZO1, PFKP, CDK5RAP3, SLC7A11, GDF15, TPSAB1, LRRFIP1, AKT1, SEC24C,
PIK3CD, TPM2, OSBPL10, LSR, ZNF117, APMAP, MKNK2, SLC7A5, TRIO, MYBL1, PAX5, KLK11, LYST, SLC47A1, AMMECR1, LSS, HNRNPA1, CUL1, RETREG2, STK38, LGR5, NPIPA1, CDIPT, MFSD12, SNRNP200,
ZNF638, TUFM, SMARCA4, SACM1L, SND1, ESYT1, RAB8A, IDH3B, PILRB, ZC3H11A, MAP7, EDRF1, CTSE, SQSTM1, GNLY, SRRM2, JAK1, VPS13C, RBM6, PDXDC1, CDC37, LYZ, TM7SF3, TAP1, PTBP1,
EIF4G3, LONP2, CD1E, HOXC10, LEF1, EHD3, DGKD, CLGN, MOGS, ACSL1, ACADVL, SNRNP70, MTCL1, SEC16A, SYNE2, IRS2, EMX2, PCP4, ATP6AP1, IGF2R, CSAD, BLNK, GZMB, PLXNB2, KRT18,
ZFC3H1, ATP8A1, IKZF1, CPA3, NPIPB3, M6PR, GREM1, STXBP1, ALDH3B2, FHL1, CALB1, UBR4, PNN, P4HB, TTC39A, ZDHHC11, RMND5A, EIF4B, PRKACB, NSDHL, PFKM, IL1B, PGC, MEIS1, AP3D1,
WNT5A, RPL10, CCL5, DYNC1H1, STK25, MGRN1, TLE5, SHMT2, AHNAK, USP24, NOTCH2NLA, CRISP3, MSMB, NUDC, SLC1A1, OS9, OSR2, HDAC4, SH3BP4, YBX3, ABCC5, MGAT4B, GANAB, CFD, DRAM1,
SCAP, CACNA2D2, CLIC3, MYO5C, BCAP31, SEC62, ROBO1, EEF2, CDKN1A, ANKLE2, GAD1, HOXB6, CTBP2, KCNK3, SLC6A8, CXCL5, RSRP1, TM9SF3, CADPS2
